# CRCGN016_MCF10A.WT.HP_24H:O15

Organism: Homo sapiens
Source: Harmonizome dataset Carcinogenome Chemical Perturbation Carcinogenicity Signatures
Set type: small molecule perturbation
Association: gene-small molecule perturbation associations by differential expression of gene following small molecule perturbation
Measurement: gene expression by L1000 assay

progesterone 10.74 um perturbation at 24 h in MCF10A.WT.HP (Carcinogenome)

Increased expression (32):
- FHL2 (four and a half LIM domains 2)
- SQOR (sulfide quinone oxidoreductase)
- ST6GALNAC2 (ST6 N-acetylgalactosaminide alpha-2,6-sialyltransferase 2)
- MAPKAPK5 (MAPK activated protein kinase 5)
- INPP4B (inositol polyphosphate-4-phosphatase type II B)
- POLD4 (DNA polymerase delta 4, accessory subunit)
- DHRS2 (dehydrogenase/reductase 2)
- LRP10 (LDL receptor related protein 10)
- DUSP4 (dual specificity phosphatase 4)
- SERPINE1 (serpin family E member 1)
- IL1B (interleukin 1 beta)
- DUSP6 (dual specificity phosphatase 6)
- CNPY3 (canopy FGF signaling regulator 3)
- IER3 (immediate early response 3)
- IL4R (interleukin 4 receptor)
- EIF4EBP1 (eukaryotic translation initiation factor 4E binding protein 1)
- CEBPD (CCAAT enhancer binding protein delta)
- CHIC2 (cysteine rich hydrophobic domain 2)
- AGR2 (anterior gradient 2, protein disulphide isomerase family member)
- SMAD3 (SMAD family member 3)
- CXCR4 (C-X-C motif chemokine receptor 4)
- ITGA2 (integrin subunit alpha 2)
- SYNGAP1 (synaptic Ras GTPase activating protein 1)
- SPRY4 (sprouty RTK signaling antagonist 4)
- STAP2 (signal transducing adaptor family member 2)
- IGF2BP2 (insulin like growth factor 2 mRNA binding protein 2)
- PNKP (polynucleotide kinase 3'-phosphatase)
- GNG5 (G protein subunit gamma 5)
- NDE1 (nudE neurodevelopment protein 1)
- NUCB2 (nucleobindin 2)
- CAP1 (cyclase associated actin cytoskeleton regulatory protein 1)
- STX1A (syntaxin 1A)

Decreased expression (30):
RNF167 TSC22D3 CCNB1 ADRB2 PCCB RPA3 SGK1 HAT1 ARID4B ATF5 PRR15L JADE2 PRR5 CLUH ACAA1 NUDT18 TRDMT1 GCLC RGS2 BAD ALDOC DCAF17 NFIL3 RPP40 GCC1
ZBTB11 TRIM68 OSR2 GADD45B TMEM109
